LJP005 BT20 24H-pelitinib-0.12
Homo sapiens, Enrichr library LINCS L1000 Chem Pert

Set type: genes differentially expressed after treatment with a drug or compound
Resource: https://clue.io/

Up-regulated or higher (32):
ABHD4, ALDH2, BCL6, CAPN6, CCND2, CFB, CLU, CST3, DHDDS, FYB1, GLUL, HMOX1, HSPB8, KIAA0485, MDFIC, NEFH, PIR, PLAAT4, PLPP3, PSAP, RAB31, SERPINF1, SLC2A3, SNAP25, SOD2,
STOM, TAC1, TESC, TMT1A, TNS1, TSC22D3, TYMP

Down-regulated or lower (19):
- AMIGO2 (adhesion molecule with Ig like domain 2)
- AREG (amphiregulin)
- CAV2 (caveolin 2)
- CCND1 (cyclin D1)
- CD24 (CD24 molecule)
- CDC45 (cell division cycle 45)
- COL5A1 (collagen type V alpha 1 chain)
- FAM3C (FAM3 metabolism regulating signaling molecule C)
- FOSL1 (FOS like 1, AP-1 transcription factor subunit)
- HPGD (15-hydroxyprostaglandin dehydrogenase)
- IER3 (immediate early response 3)
- LAPTM4B (lysosomal protein transmembrane 4 beta)
- MICAL2 (microtubule associated monooxygenase, calponin and LIM domain containing 2)
- PCNA (proliferating cell nuclear antigen)
- RANBP1 (RAN binding protein 1)
- SAMD4A (sterile alpha motif domain containing 4A)
- TMEM45A (transmembrane protein 45A)
- TYMS (thymidylate synthetase)
- WNT5A (Wnt family member 5A)
